Increased drug resistance in Unknown, DNMDP 25.0 nM
Homo sapiens, BioGRID ORCS

KO of the gene increases resistance to DNMDP cancer cell killing

Cells: Unknown (Acute Myeloid Leukemia Cell Line)
Setup: Drug Exposure, 14 Days, DNMDP 25.0 nM
Phenotype: response to chemicals
Library: Brunello (human) (CRISPRn, knockout, Cas9)
Format: Pool, positive selection
Genes scored: 19548
Analysis: Log2 Fold Change (L2FC)
Hit criterion: Score.2 (p-Value) > 5.6
Study: Wu X (2020), PMID 32005668

Hits (4):
- AIP (AHR interacting HSP90 co-chaperone): Log2FC 8.17
- SLFN12 (schlafen family member 12): Log2FC 6.03
- PDE3A (phosphodiesterase 3A): Log2FC 3.92
- TRRAP (transformation/transcription domain associated protein): Log2FC 0.837
